Gene set: Tucatinib_NCI-H1792
Species: Homo sapiens
Database: Harmonizome dataset Tahoe Therapeutics Tahoe 100M Perturbation Atlas
Description: Tucatinib perturbation in NCI-H1792 cell line (Tahoe Therapeutics)
Set type: drug perturbation
Association: gene-drug perturbation associations by differential expression of gene following drug perturbation
Measurement: gene expression by RNA-seq

Increased expression (100):
CD44, SOD2, NAV2, SMAD3, HIVEP2, SIPA1L1, ITGA2, MYH9, VIM, LOC112694756, ABTB2, GRB10, FNDC3B, RPL4, ANKRD28, EEF2, USP34, KDM2A, PHLDA1, DOCK5, FTH1, CXCL8, MYO10, MYC, CDCP1,
LOX, ANGPTL4, LDHA, ANTXR2, NFATC2, RPL3, PALM2AKAP2, CA12, ECE1, ATP2B4, BACE2, LAMC1, ANO6, DOCK4, EGFR, TNIP1, FAM107B, ATP2B1, NHS, RAB27B, HIPK2, PLOD2, PCBP2, TGM2, KYNU,
HSPA8, NFKBIA, PFKFB3, SRRM2, TMSB4X, PITPNC1, TNFAIP3, PLEC, MAP2K1, P4HB, ZNF638, EXT1, BIRC3, BHLHE40, IRAK2, NR3C1, ALCAM, MAP4K4, ITPR2, SFTPA2, DSCAM, ZEB2, ENO1, DPYSL3, AKAP13,
ZC3H12C, CXCL5, PKM, HNRNPA1, CAMK1D, FHIP1A, APP, PPFIBP1, RBMS3, NOTCH2, IL1R1, MAST4, SERPINE1, H1-0, ESYT2, LRP1B, UTRN, RFFL, SEPTIN9, BNIP3L, MACF1, EHBP1, RUNX1, AMPD3, ITGAV

Decreased expression (100):
- HMGA2 (high mobility group AT-hook 2)
- HSPA5 (heat shock protein family A (Hsp70) member 5)
- FAM20C (FAM20C golgi associated secretory pathway kinase)
- PDE4D (phosphodiesterase 4D)
- GLCCI1 (glucocorticoid induced 1)
- RBM39 (RNA binding motif protein 39)
- PTMA (prothymosin alpha)
- GPC6 (glypican 6)
- ITPR1 (inositol 1,4,5-trisphosphate receptor type 1)
- PRELID2 (PRELI domain containing 2)
- PSD3 (pleckstrin and Sec7 domain containing 3)
- FTL (ferritin light chain)
- NCOA7 (nuclear receptor coactivator 7)
- SDK1 (sidekick cell adhesion molecule 1)
- MECOM (MDS1 and EVI1 complex locus)
- DDIT3 (DNA damage inducible transcript 3)
- NAMPT (nicotinamide phosphoribosyltransferase)
- IER3 (immediate early response 3)
- RPLP1 (ribosomal protein lateral stalk subunit P1)
- HNRNPA2B1 (heterogeneous nuclear ribonucleoprotein A2/B1)
- RABGEF1 (RAB guanine nucleotide exchange factor 1)
- RPL35A (ribosomal protein L35a)
- WSB1 (WD repeat and SOCS box containing 1)
- HSP90B1 (heat shock protein 90 beta family member 1)
- GNAS (GNAS complex locus)
- VCL (vinculin)
- AGAP1 (ArfGAP with GTPase domain, ankyrin repeat and PH domain 1)
- ZNF804A (zinc finger protein 804A)
- EFCAB13 (EF-hand calcium binding domain 13)
- TPT1 (tumor protein, translationally-controlled 1)
- OGA (O-GlcNAcase)
- GAPDH (glyceraldehyde-3-phosphate dehydrogenase)
- NFAT5 (nuclear factor of activated T cells 5)
- COL7A1 (collagen type VII alpha 1 chain)
- TBC1D22A (TBC1 domain family member 22A)
- FBXO11 (F-box protein 11)
- TRA2A (transformer 2 alpha homolog)
- NLK (nemo like kinase)
- SCD (stearoyl-CoA desaturase)
- ACTG1 (actin gamma 1)
- STAT1 (signal transducer and activator of transcription 1)
- MARCHF6 (membrane associated ring-CH-type finger 6)
- VMP1 (vacuole membrane protein 1)
- UBR5 (ubiquitin protein ligase E3 component n-recognin 5)
- HDAC4 (histone deacetylase 4)
- DLG1 (discs large MAGUK scaffold protein 1)
- RPL37A (ribosomal protein L37a)
- RPS24 (ribosomal protein S24)
- INTS6 (integrator complex subunit 6)
- IGFBP3 (insulin like growth factor binding protein 3)
- NPC1 (NPC intracellular cholesterol transporter 1)
- ADAMTS6 (ADAM metallopeptidase with thrombospondin type 1 motif 6)
- PPP1R10 (protein phosphatase 1 regulatory subunit 10)
- ANKRD11 (ankyrin repeat domain 11)
- CDK14 (cyclin dependent kinase 14)
- TAS2R14 (taste 2 receptor member 14)
- LIMCH1 (LIM and calponin homology domains 1)
- DPYD (dihydropyrimidine dehydrogenase)
- PTGS2 (prostaglandin-endoperoxide synthase 2)
- RAB1A (RAB1A, member RAS oncogene family)
- MBD5 (methyl-CpG binding domain protein 5)
- OXR1 (oxidation resistance 1)
- APBB2 (amyloid beta precursor protein binding family B member 2)
- BMPR2 (bone morphogenetic protein receptor type 2)
- RPL34 (ribosomal protein L34)
- TMEM263 (transmembrane protein 263)
- NT5C2 (5'-nucleotidase, cytosolic II)
- DMXL1 (Dmx like 1)
- BTG1 (BTG anti-proliferation factor 1)
- RPS19 (ribosomal protein S19)
- EGR1 (early growth response 1)
- RAD51B (RAD51 paralog B)
- TRPC4AP (transient receptor potential cation channel subfamily C member 4 associated protein)
- YBX1 (Y-box binding protein 1)
- NABP1 (nucleic acid binding protein 1)
- TFPI (tissue factor pathway inhibitor)
- HNRNPC (heterogeneous nuclear ribonucleoprotein C)
- SOS1 (SOS Ras/Rac guanine nucleotide exchange factor 1)
- TMSB10 (thymosin beta 10)
- ANXA10 (annexin A10)
- CFAP20DC (CFAP20 domain containing)
- RPL23 (ribosomal protein L23)
- ANK3 (ankyrin 3)
- KCTD16 (potassium channel tetramerization domain containing 16)
- SLC25A51 (solute carrier family 25 member 51)
- HNRNPH1 (heterogeneous nuclear ribonucleoprotein H1)
- AUH (AU RNA binding methylglutaconyl-CoA hydratase)
- EIF5B (eukaryotic translation initiation factor 5B)
- MTHFD1L (methylenetetrahydrofolate dehydrogenase (NADP+ dependent) 1 like)
- ABCA6 (ATP binding cassette subfamily A member 6)
- RPL31 (ribosomal protein L31)
- RALY (RALY heterogeneous nuclear ribonucleoprotein)
- LMAN1 (lectin, mannose binding 1)
- PAPPA (pappalysin 1)
- IFI6 (interferon alpha inducible protein 6)
- RAB5A (RAB5A, member RAS oncogene family)
- SYT1 (synaptotagmin 1)
- SP100 (SP100 nuclear body protein)
- KDM3A (lysine demethylase 3A)
- RPL9 (ribosomal protein L9)
